Organism: Mus musculus
Source: Enrichr library SysMyo Muscle Gene Sets
Set type: genes differentially expressed in disease samples or models against controls
Resource: http://sys-myo.rhcloud.com/

Down-regulated or lower (21):
2610037D02Rik, Drp2, Tceal7, Mpz, Tcl1b3, Cpne6, Htr3a, Reln, Mbp, Tmc8, Comp, Dio2, Ugt8a, Fmod, Shisa4, Rpl18, Flt4, Kera, Plp1, Chad, Fgf6

Gene set: MGS1392 Murine muscle 2d post treatment TLR4 agonist Alum v control PBS treated GSE43373
Study: GSE43373
